CPC014 SKB 24H-BRD-K42419294-10.0
Homo sapiens, Enrichr library LINCS L1000 Chem Pert

Set type: genes differentially expressed after treatment with a drug or compound
Resource: https://clue.io/

Up-regulated or higher (28):
ACHE, AKR1C1, APOC4, APOD, ASGR2, ATF7IP, ATP2C1, ATP6V1E1, ATXN7L1, BBS4, BRCA2, CAMSAP1, CCL5, CCND1, CNDP2, CORO1A, DBH, DOCK9, EHMT1, FGA, GNA11, GPATCH1, GPRASP3, NMT1, NR0B1,
PPP1R17, RAB11FIP2, RASGRF1

Down-regulated or lower (18):
AAK1 ARHGAP33 CDC14B DNTTIP2 DTNA ENPP1 HAVCR1 HBB HNRNPH2 IGHM KAT8 MAP7 MTCL1 NOX1 PCMT1 TBC1D1 YRDC ZNF821
